CRCGN015_MCF10A.WT.HP_24H:A08
Homo sapiens, Harmonizome dataset Carcinogenome Chemical Perturbation Carcinogenicity Signatures

potassium 1h-indol-3-yl sulfate 34.76 um perturbation at 24 h in MCF10A.WT.HP (Carcinogenome)

Set type: small molecule perturbation
Association: gene-small molecule perturbation associations by differential expression of gene following small molecule perturbation
Measurement: gene expression by L1000 assay

Increased expression (38):
- HMOX1 (heme oxygenase 1)
- UBQLN2 (ubiquilin 2)
- CXCR4 (C-X-C motif chemokine receptor 4)
- SNAP25 (synaptosome associated protein 25)
- SPAG4 (sperm associated antigen 4)
- CDKN1B (cyclin dependent kinase inhibitor 1B)
- BAMBI (BMP and activin membrane bound inhibitor)
- TIAM1 (TIAM Rac1 associated GEF 1)
- TIPARP (TCDD inducible poly(ADP-ribose) polymerase)
- MAST2 (microtubule associated serine/threonine kinase 2)
- ACLY (ATP citrate lyase)
- SSBP2 (single stranded DNA binding protein 2)
- CASP2 (caspase 2)
- TIMM17B (translocase of inner mitochondrial membrane 17B)
- TXNRD1 (thioredoxin reductase 1)
- ANKRD10 (ankyrin repeat domain 10)
- FAH (fumarylacetoacetate hydrolase)
- IL1B (interleukin 1 beta)
- GSTZ1 (glutathione S-transferase zeta 1)
- IFI6 (interferon alpha inducible protein 6)
- RTN2 (reticulon 2)
- IKZF1 (IKAROS family zinc finger 1)
- ALAS1 (5'-aminolevulinate synthase 1)
- LAMP5 (lysosome associated membrane protein 5)
- COPG1 (coat protein complex I subunit gamma 1)
- CAPN1 (calpain 1)
- IER3 (immediate early response 3)
- PDLIM1 (PDZ and LIM domain 1)
- UNC119 (unc-119 lipid binding chaperone)
- SLC2A6 (solute carrier family 2 member 6)
- ST6GALNAC2 (ST6 N-acetylgalactosaminide alpha-2,6-sialyltransferase 2)
- ATP1A3 (ATPase Na+/K+ transporting subunit alpha 3)
- NRIP1 (nuclear receptor interacting protein 1)
- IGHMBP2 (immunoglobulin mu DNA binding protein 2)
- TSPAN6 (tetraspanin 6)
- TAC1 (tachykinin precursor 1)
- ARHGEF2 (Rho/Rac guanine nucleotide exchange factor 2)
- KDM5A (lysine demethylase 5A)

Decreased expression (36):
- MSMO1 (methylsterol monooxygenase 1)
- POLR2I (RNA polymerase II subunit I)
- NUP85 (nucleoporin 85)
- MNAT1 (MNAT1 component of CDK activating kinase)
- SNCA (synuclein alpha)
- MRPS7 (mitochondrial ribosomal protein S7)
- SYPL1 (synaptophysin like 1)
- VIM (vimentin)
- UBE3C (ubiquitin protein ligase E3C)
- SUMO4 (small ubiquitin like modifier 4)
- ALDOC (aldolase, fructose-bisphosphate C)
- RGS2 (regulator of G protein signaling 2)
- CD81 (CD81 molecule)
- BNIP3L (BCL2 interacting protein 3 like)
- KLHDC2 (kelch domain containing 2)
- TEX10 (testis expressed 10)
- LYPLA1 (lysophospholipase 1)
- MPC2 (mitochondrial pyruvate carrier 2)
- EIF5 (eukaryotic translation initiation factor 5)
- PPP2R3C (protein phosphatase 2 regulatory subunit B''gamma)
- CLPX (caseinolytic mitochondrial matrix peptidase chaperone subunit X)
- KDM3A (lysine demethylase 3A)
- MLH1 (mutL homolog 1)
- CCNB2 (cyclin B2)
- ADIPOR1 (adiponectin receptor 1)
- NIPSNAP1 (nipsnap homolog 1)
- LLGL2 (LLGL scribble cell polarity complex component 2)
- TMEM208 (transmembrane protein 208)
- C1QBP (complement C1q binding protein)
- SAP30BP (SAP30 binding protein)
- CARMIL1 (capping protein regulator and myosin 1 linker 1)
- EAPP (E2F associated phosphoprotein)
- CERS2 (ceramide synthase 2)
- MYO5C (myosin VC)
- TBCB (tubulin folding cofactor B)
- ZSCAN5A (zinc finger and SCAN domain containing 5A)
